Gene list: Lox Bapn Attenuates Satellite GSE147007 1
Species: Mus musculus
Database: Enrichr library RNAseq Automatic GEO Signatures Mouse
Study: GSE147007
Set type: genes differentially expressed between conditions of a GEO RNA-seq study

Up-regulated or higher (250):
Pik3c2a Lpin1 Rere Atp7b Cds1 Elf1 Lrrc58 Rbm15 Mex3d Nabp1 Ctsl Fos Ninj1 Rasgrp3 Trim56 Prmt2ip Spry2 Spock1 Ankhd1 Fads2 Vegfa Snai2 Ctsa Lifr Kcnk2
Kat6b Btg1 Zfyve21 Acaca Myo5c Nrcam Raph1 Egln1 Taf1 Zfp62 Grn Npc1 Ahcyl2 Ndrg1 Slc22a23 Klf13 Elovl5 Mt2 Neo1 Gpr137b Erbin Bcl2l11 Bnip3l Usp32 Zfp395
Stk24 Rsbn1 Hmox1 Slc27a1 Ppm1h Mt1 Ndrg4 Maff Map3k2 Lrp8 Bltp3b Adm Renbp Higd1a Ddit4 Mif Acat2 Atp13a4 Gdf15 Kdm2a Kdm3a Suz12 Jun Rcor2 Hexb Pgam1
Npc2 Pnrc1 Arhgef11 Ca8 Pip4p1 Igfbp5 Zbtb7b Golgb1 Gm5537 Dusp18 Clcn3 Slc23a2 Aig1 Gpnmb Smim14 Bhlhe40 Irf2bp2 Rgcc Ak4 Tmem45a Plod2 Gem Zfp646 Ier3 Itpr2
Ppp2r5a Mnt Zmiz1 Gbe1 Rusc2 Loxl2 Cyp51 Hilpda Bdnf Parp16 Stc1 Pgf Pgd Zfp292 Acly Mthfd1l Arhgef28 Fndc3a Pcmtd1 Sacm1l Atp2b1 Kbtbd11 Dusp4 Ca9 Xylt1
Bnip3 Spp1 Fbxo32 Lonrf3 Tex264 Nfkbiz Zfand2a Gabpb2 Tgif1 Mindy1 Uap1l1 Mblac2 Pcsk9 Tnip2 Ciart Litaf Pafah1b3 Acss2 Egln3 Slc35f1 Ccng2 Atp6v1f Swap70 Kitl Ampd3
Slc6a8 Fam162a Plekha2 Eif2ak3 Pfkfb3 AI607873 Scpep1 Avl9 Irs2 Rsad2 Wee1 Lrrc27 Jmjd1c Cystm1 Hacl1 Ero1a Lonp1 Irx2 Slc9a2 Mindy2 Pcsk6 Chd5 Calcrl Arrb1 Nbr1
Vldlr Rnf157 Nampt Aldoc P4ha2 Igf2bp2 Tm7sf2 Slc2a1 Nol4 Ints13 Pik3r1 Osbpl8 Tmem41b Gch1 Camk2n1 Lrif1 Dusp6 Add3 Slc25a37 Mvd Smox Srgap3 Cln5 Klhdc1 Gla
Hsd17b12 Pdk1 Fam110c Mxi1 Bri3 AI413582 Btg2 Mgarp Tecpr1 Arsa Sox4 Csn3 Pgk1 Bbx Lbr Ep300 Csrnp1 Rragc Ier2 Vps37b Chrm3 Ndrg2 Etv5 H2bc23 Atxn2l
Rnf167 Ets2 Hk2 Galm Fads1 Ldha Zc3hav1 Pfkl Cdh23 Abhd6 Nek1 Pde4b Kif1a Pfkp Mroh1 Cltc Atp6ap2 Sema5a Tcim Prkcb Alkbh5 Eya1 Col13a1 Dgkg

Down-regulated or lower (250):
2900026A02Rik, Aamdc, Ablim1, Acadvl, Acat1, Acta2, Actn3, Adamts2, Adgrg1, Ahsa1, Akip1, Akr1b8, Alpk2, Ank1, Ankrd2, Ano5, Arhgef16, Arhgef25, Ate1, Atp2b4, Aurkaip1, Awat2, Blmh, Bod1, Btbd6,
C1qtnf3, Cacybp, Cand2, Cavin2, Ccdc43, Ccdc86, Ccn4, Ccnd3, Ccne1, Cdc42ep3, Cdh15, Cdk5r1, Cdkn1a, Cep41, Chd3, Chrd, Cirbp, Ckb, Clcnka, Cnn2, Col1a2, Col5a3, Cops6, Cpa1, Creb3l1,
Cryab, Cspg4, Cyp46a1, Daam2, Dbn1, Dbndd1, Dbt, Ddx39a, Ddx51, Ddx56, Decr1, Derl3, Dnajb5, Dock6, Dpep1, Drp2, Dync1i1, E2f8, Eef1g, Ehd4, Elac2, Epb41l3, Ephb2, Ermap, Exosc9,
Ext1, Fam78a, Fbn1, Fbxo17, Fech, Fgfbp1, Fhl1, Fitm2, Fndc1, Gbp4, Gbp6, Gbp9, Gja5, Gldc, Gm4366, Gpr63, Gprasp1, Gprasp2, Gpx1, Gpx3, Grep1, Gtf3c6, Herc3, Heyl, Hip1r,
Hnrnph1, Hras, Hspa8, Hsph1, Htr2b, Htra2, Ilk, Inppl1, Ipo4, Iqgap3, Isy1, Ivd, Jam3, Jph2, Kcnk13, Kif26b, Kifc3, Kremen2, Laptm5, Lgals9, Lima1, Lman1l, Lmna, Lsm6, Maged2,
Map7d1, Mars2, Megf6, Mest, Metap2, Mical2, Mmp23, Mtmr1, Mtrnr2l7, Mxd4, Mxra7, Myh10, Myl9, Myo15b, Myo1c, Myog, Myom3, Ncoa1, Nek6, Nes, Nfu1, Nherf2, Noc4l, Nup93, Nutf2,
Obsl1, Otog, P3h4, Padi2, Palmd, Parm1, Parp3, Patj, Pcbp4, Pdlim2, Pdlim4, Pkia, Pla2r1, Plpp7, Plxnb3, Pmaip1, Polr2e, Pomgnt1, Prdm5, Prkar1b, Prkar2a, Prkn, Prmt1, Prpf31, Psmc3,
Psmc4, Psmd6, Ptgis, Qsox1, R3hdml, Rab11fip5, Rab3il1, Ralgps2, Rbm8a, Rin3, Rps6kb2, S100a16, Sbk1, Scrib, Sec14l2, Sel1l3, Selenom, Selenow, Serbp1, Serinc2, Sertad4, Sh3pxd2b, Sik1, Slc25a24, Slc29a1,
Slc44a4, Slc4a3, Slc5a5, Slf1, Smim5, Snrpc, Sntb1, Spats2l, Spsb2, Srpk3, St6galnac4, St8sia2, Stac3, Stk25, Stoml2, Syngap1, Syngr2, Synpo2l, Taf13, Tagln, Tamalin, Tap2, Tbl3, Tceal1, Tlr6,
Tmem129, Tmem132a, Tmem35a, Tmem9, Tmsb10, Tmsb10b, Tmsb4x, Tnnt1, Trit1, Trmt10a, Tro, Trp53bp1, Tspan14, Tuba1b, Tubb2a, Tubb6, Unc13d, Vamp5, Vash2, Vasp, Vstm4, Wdr1, Wdr18, Wnt9a, Zfp512b
